# LJP006 MDAMB231 24H-HG-6-64-01-0.37

Organism: Homo sapiens
Source: Enrichr library LINCS L1000 Chem Pert
Set type: genes differentially expressed after treatment with a drug or compound
Resource: https://clue.io/

Up-regulated or higher (60):
- FBN2 (fibrillin 2)
- ASNS (asparagine synthetase (glutamine-hydrolyzing))
- SVEP1 (sushi, von Willebrand factor type A, EGF and pentraxin domain containing 1)
- OGT (O-linked N-acetylglucosamine (GlcNAc) transferase)
- EIF4B (eukaryotic translation initiation factor 4B)
- BHLHE41 (basic helix-loop-helix family member e41)
- P4HTM (prolyl 4-hydroxylase, transmembrane)
- SLC7A11 (solute carrier family 7 member 11)
- TWIST1 (twist family bHLH transcription factor 1)
- DDIT4 (DNA damage inducible transcript 4)
- GSTM4 (glutathione S-transferase mu 4)
- HMGCS1 (3-hydroxy-3-methylglutaryl-CoA synthase 1)
- PRDX2 (peroxiredoxin 2)
- NEAT1 (nuclear paraspeckle assembly transcript 1)
- KIF2C (kinesin family member 2C)
- SPATA20 (spermatogenesis associated 20)
- ACKR3 (atypical chemokine receptor 3)
- FECH (ferrochelatase)
- NFKBIA (NFKB inhibitor alpha)
- TNS3 (tensin 3)
- SLIT3 (slit guidance ligand 3)
- EFEMP1 (EGF-like fibulin extracellular matrix protein 1)
- GSTM3 (glutathione S-transferase mu 3)
- BEX3 (brain expressed X-linked 3)
- SULT1A1 (sulfotransferase family 1A member 1)
- MSMO1 (methylsterol monooxygenase 1)
- PIR (pirin)
- CBS (cystathionine beta-synthase)
- LDLR (low density lipoprotein receptor)
- NIPSNAP1 (nipsnap homolog 1)
- PALLD (palladin, cytoskeletal associated protein)
- FABP4 (fatty acid binding protein 4)
- IFNGR1 (interferon gamma receptor 1)
- PRSS12 (serine protease 12)
- FTH1 (ferritin heavy chain 1)
- TRIB3 (tribbles pseudokinase 3)
- PROM1 (prominin 1)
- GSTM1 (glutathione S-transferase mu 1)
- PSAT1 (phosphoserine aminotransferase 1)
- DHCR24 (24-dehydrocholesterol reductase)
- NUPR1 (nuclear protein 1, transcriptional regulator)
- SULT1C2 (sulfotransferase family 1C member 2)
- TIMP3 (TIMP metallopeptidase inhibitor 3)
- FZD7 (frizzled class receptor 7)
- ADH5 (alcohol dehydrogenase 5 (class III), chi polypeptide)
- FBLN1 (fibulin 1)
- GSTM2 (glutathione S-transferase mu 2)
- DDIT3 (DNA damage inducible transcript 3)
- TSC22D3 (TSC22 domain family member 3)
- SCD (stearoyl-CoA desaturase)
- CSTA (cystatin A)
- LRRC8D (leucine rich repeat containing 8 VRAC subunit D)
- BLVRB (biliverdin reductase B)
- CCPG1 (cell cycle progression 1)
- SQSTM1 (sequestosome 1)
- ASS1 (argininosuccinate synthase 1)
- SLC38A1 (solute carrier family 38 member 1)
- MAGED2 (MAGE family member D2)
- PHGDH (phosphoglycerate dehydrogenase)
- DHRS2 (dehydrogenase/reductase 2)

Down-regulated or lower (45):
ANPEP CAV1 CAV2 CBR3 CCNF CD200 CRIP2 CSGALNACT1 DDX10 FABP7 FAM3C FOSL1 GGH GRB14 H2AX HSPH1 IER3 LDHB MMP1 MYBL1 NFIB PCNA PLAT PLAUR PNP
POLE2 POLR2L PRKCH PSMD13 PUF60 QPCT RGS4 S100A10 S100B SCGB2A1 SMAGP SOX9 SRSF6 STEAP1 TACSTD2 TIMM8B TMEM158 TUBB4B TUBB6 ZBTB38
